Set: BRD-K01877528_TL_HRAS26 BRD-K01877528_HEPG2_6.0_h_10.0_um
Species: Homo sapiens
Database: Harmonizome dataset LINCS L1000 CMAP Signatures of Differentially Expressed Genes for Small Molecules
Set type: small molecule perturbation
Association: gene-small molecule associations by differential expression of gene following small molecule perturbation
Measurement: gene expression by L1000 assay

Increased expression (33):
AQP1, SLC1A3, CLDN3, DDIT4, ME1, TFAP2A, TPBG, COLEC12, HMOX1, ALOX5, MUC16, RUBCNL, EPCAM, RGCC, SFN, F13A1, SPARCL1, BLNK, P4HTM, AKR1C2, JUN, RNASE1, FTH1, GCLC, PTN,
C1QA, FBN2, RNASE6, FCGBP, EGFR, TWIST1, C1QB, TXNIP

Decreased expression (24):
DPYSL2 PNP SPARC DHCR24 SLC6A14 MTUS1 DUSP6 NOP16 G3BP1 FN1 DHRS2 CTSC CCNB2 NUP98 NREP POLR2K PMM2 MARCKS LDLR NRIP1 TGFBR2 CCN1 IER3 PDLIM2
